Set: CPC005 A375 24H-gsk-3 inhibitor ii-10.0
Species: Homo sapiens
Database: Enrichr library LINCS L1000 Chem Pert
Set type: genes differentially expressed after treatment with a drug or compound
Resource: https://clue.io/

Up-regulated or higher (100):
AAMDC, ABAT, ADCY2, ADD3, ADRA1A, AFF1, AGPAT1, ALMS1, ANXA11, AP2S1, APBB2, APEH, APOOL, ASRGL1, ATG12, ATP2A3, ATP9A, AVIL, BCKDK, BCR, BID, BMP15, BMP3, C2CD5, CASP4,
CBLL1, CCDC30, CCDC91, CCL5, CCND2, CD7, CDH3, CDHR1, CDK10, CENPN, CEP72, CPA4, CRTC1, DECR2, DR1, DYNC2LI1, DYRK2, EHMT1, ERLIN1, FADS1, FAM234B, FASTKD2, FBXO9, FOXN3, GAL3ST1,
GJB3, GM2A, GPR75, GRID2, HAVCR1, HINT1, ICMT, IGHM, IL16, IL22RA1, ISYNA1, ITGA8, ITGB5, JMJD7, KDM3A, KLHL26, MFNG, MIS18A, MNAT1, NPM3, NPRL3, NQO2, NR0B1, NR0B2, NRG1,
PIGF, PSORS1C2, RBM15B, RGS9, RPS2, SASH3, SNCA, SOS2, SULT1E1, TALDO1, TANC2, TCF12, THAP11, TNFRSF21, TOX4, TRD, UBE2C, XK, ZSCAN2, ZSCAN5A, ZSWIM1, ZWILCH, ZWINT, ZXDB, ZXDC

Down-regulated or lower (61):
COPZ2, DNAJC1, ALDH1B1, ASAP3, COL10A1, GNAT1, KIF22, GPAA1, ZNF79, GPD2, F7, GSDME, ATP8B4, FZD7, BMAL1, PGM1, CAMK2B, BLTP1, APLNR, CCNA2, ASMTL, AKR1C1, IDH1, CASC3, DICER1,
PTPN1, NFIB, ARRB2, LHCGR, MPC2, IDH2, APLP1, ADAM17, DRD1, DAG1, CREB1, AGL, C1QB, MAN2B1, ABCC6, INPP1, CASKIN2, GRN, AP1M2, LILRA6, PCM1, BNIP3, ALDH6A1, COX5A, RAB3GAP2,
WWC2, IL6ST, ASGR2, CD84, COPZ1, ALDH3B1, RASA1, HBS1L, CLCA2, SEC63, HSPG2
